Organism: Homo sapiens
Source: Harmonizome dataset LINCS L1000 CMAP Signatures of Differentially Expressed Genes for Small Molecules
Set type: small molecule perturbation
Association: gene-small molecule associations by differential expression of gene following small molecule perturbation
Measurement: gene expression by L1000 assay

Increased expression (61):
1060P11.3 ALDH1A1 ASPH BASP1 BZW2 CALM1 CANX CCDC92 CCN2 CCNG2 CD24 CDKN1A CIRBP CLTA CORO1C CRIP1 CTSB DDX17 DKK3 DNAJC6 DUSP10 EPAS1 FEZ1 FUCA1 GSN
HSPA1A IDS IFI27 ISG15 JAG1 KRT5 KRT7 LAMP5 LGMN LYZ MT1E MT1F MT1G MT1H MT1X MT2A MTSS1 NBPF10 NQO1 NTRK2 OAT PDLIM5 PLAU PLK2 PPP3CA
PTPRC RGS13 RNASE1 SAT1 SCAND1 SQSTM1 STAT1 SWAP70 TENT5A TPD52L1 WDTC1

Decreased expression (35):
ADGRA2, BCAT1, BCHE, CA2, CCDC86, CD200, CD34, CHST15, CKAP4, COL1A2, DUSP2, EFS, ENPP2, FKBP11, IGF1, JMJD6, MME, NREP, NUP85, P3H2, PLBD1, PLEKHA5, PTGER3, PTGIS, PXMP2,
PYCR1, RARRES2, SCUBE2, SELENBP1, SLC16A1, SLC7A5, SPINK1, SPON1, TNFAIP6, ZW10

Set: BRD-K54606188_(+)-JQ1_HT29_24_h_0.04_um
